# BRD-K97170716

Organism: Homo sapiens
Source: Harmonizome dataset LINCS L1000 CMAP Chemical Perturbation Consensus Signatures
Set type: small molecule perturbation
Association: gene-small molecule associations by differential expression of gene following small molecule perturbation
Measurement: gene expression by L1000 assay

Increased expression (190):
SORT1, DNAJB6, GAP43, PJA2, ALDH6A1, TENM3, SLC30A5, CHI3L1, GFPT2, ABCA8, JAM2, CTH, STMN2, MPC1, ATP8A1, FABP1, VEZF1, ATP1A1, CMKLR2, MKKS, HADHB, ACBD3, LIN37, ICAM3, CHGA,
NAALAD2, BCAS2, SUCLG1, DDR2, AGO3, DPYSL2, RNF11, TAGLN, UBE2D3, PGM3, CSNK1G3, SSR1, ALAS1, NMNAT2, POLR3F, FERMT2, SPAG9, HIPK1, SARS1, HMGCR, SERINC1, RSBN1, OGT, NR2C2, RPS6KA2,
HAX1, TAF7, TUBB2B, INSIG2, ASS1, PIGA, FKBP1A, MBIP, WDCP, DCLRE1B, PANK3, MYL12A, RGS4, TMEM59, MIR600HG, ISCU, DNAJB9, HBP1, ACTA2, PREPL, INSM1, CHORDC1, LCP1, TM2D3, TMEM38B,
BCAT1, MAFK, ITGAV, SS18L1, FAM131B, SARAF, HAS1, LUM, UNC13B, PRG4, NCAPG, CRNKL1, ELAVL4, HP, TMED5, ZFP36, B3GALT2, ZBTB18, SLC28A3, SLC39A14, ACTL6A, RAP1A, RGN, UBAP1, MUC6,
CALD1, WDR47, C1orf50, CDKN1C, ODC1, ASNS, ATF2, IKZF5, PDGFRA, RBBP5, HSPH1, DNAJB1, KLHL7, PSAT1, RAD17, LRRN3, TMED2, INHBE, NRAS, MOAP1, SMPD1, STXBP1, NRBF2, HSP90B1, IFRD1,
KCNK2, YIPF4, CCDC6, PHGDH, RGS16, DCP2, SPRING1, SST, PAPSS2, HSPA13, PTPRA, CDO1, PTTG1, TAB2, NTRK2, NDRG1, HOXB13, EMC3, USP1, MAOB, TNNT2, RAB33A, ARL8B, GPN3, CASP3,
CNGA3, PRP4K, USP33, ALB, UGDH, EDEM3, SEC23B, ELL2, HBEGF, OLFM1, EDIL3, UBA2, HSD17B6, TTC3, MCUB, CBLB, SAP30L, STMN4, RAB33B, DNAJB4, LGMN, HERPUD1, SLC31A1, ANK2, XBP1,
CHKA, ENTPD7, CYP51A1, NDP, WLS, PRPF38B, STUM, SRGN, CRELD1, AVIL, SSR3, ATXN3, PRSS8, PIN1, UBE2D1

Decreased expression (224):
GALE, AGBL2, GPN2, CYB561D2, LBR, CCDC170, TTC12, TRAF3IP2, OXLD1, CHAD, AGK, PGAP2, WDR73, POLM, ACR, FCER1A, CLXN, ALDH3A1, TXNRD3, REV3L, ASIC1, AKT1, CTDP1, RBFA, TDRD12,
SPIN2A, TXNRD2, CROCC, SCGB1A1, UPK2, KIR2DL4, PAX2, CLMN, SLC19A1, USB1, NLRX1, IFT38, ERAP2, ABHD11, SMO, GSTT2, HEXA, ZBBX, FRAS1, FAT1, DNAAF1, PRY, NR2F6, TGFA, PDE4A,
NUDT18, HRH3, OR7C2, CHMP6, ZC3H4, ACKR4, MTIF2, GPR3, TMEM161A, PIGL, IQCH, EVA1B, EPN2, PTPRU, RAI14, CSF2RB, ZMYND10, CPLANE2, MCRS1, CSTPP1, RABGGTA, CD1B, C10orf95, XYLT2, MAGEA12,
ZBTB24, C3orf18, CENPX, ASMTL-AS1, TRHR, LINC00652, TSKS, CYREN, GJA4, CCNO, FGGY, RAB25, DNMT1, KCNJ6, OGFOD3, CD40LG, TRPC2, SLC22A14, NF2, DNAI7, PACSIN3, DDB2, OR12D2, ENTPD3, RIPPLY3,
RGS12, EPN3, TSNAXIP1, TYR, DUS1L, TRIP13, DNAI2, NLE1, CCL18, OR2F1, TRIM32, INTS14, CEP72, EPS8L1, UBXN6, ABCG2, RAB38, IL5RA, LRRC23, SLC12A4, SLC5A7, DYNC2I1, FGFR3, ZNF512B, RAB15,
CFAP298, SNAPC4, MYO3A, ITGAX, LOXL3, SLC24A1, FAAP100, RTP4, EEF2KMT, XPA, CLBA1, DNAH3, PERP, NAE1, DIPK2B, COMMD4, NEK11, MTCL1, NDE1, GPR143, TMEM94, CYP24A1, PSMD11, TRIM48, UBOX5,
HOXA11, PIR, BTRC, ALOX5, JHY, LAMA5, KHNYN, SFMBT1, MCM7, CFAP45, CUTC, ZNF33B, KIAA0753, NUP98, SMAD2, SMAGP, RPA1, CFAP69, KCNA10, MPI, MEAK7, BNC2, HIGD1B, ROM1, HOXB1,
PTCD1, ROR2, PXN, CEACAM3, PAXIP1, SECTM1, IFNA10, HMBS, CD1E, MIPEP, PIERCE1, ABCC2, ZBTB44, MKS1, COMT, FHIP2B, TLX1, SEMA3F, PWP1, TBC1D22A, CA1, SRBD1, TEKT2, LHX1, TACC2,
SMUG1, TTC22, MPIG6B, ZIC4, TSGA10, NOL6, MAK, ACBD4, LMNB2, PGLYRP4, FBXW4P1, ASPSCR1, SLCO1A2, IL13, AKR1B1, ANKMY1, TWNK, NOL9, CNDP2, ZAP70, PYCR1, OSGIN2, IL9R, LDHB
